Gene list: Pyridoxine_SNU-423
Species: Homo sapiens
Database: Harmonizome dataset Tahoe Therapeutics Tahoe 100M Perturbation Atlas
Description: Pyridoxine perturbation in SNU-423 cell line (Tahoe Therapeutics)
Set type: drug perturbation
Association: gene-drug perturbation associations by differential expression of gene following drug perturbation
Measurement: gene expression by RNA-seq

Increased expression (100):
VEGFA, NAMPT, FNDC3B, HIF1A, UGCG, RPS12, TENT5A, GAPDH, DCBLD2, ARRDC3, CTNNB1, NAV2, ELL2, RPS3, MSN, PPARD, DUSP5, MT2A, ITGA2, B2M, NRIP1, UBA6, RPS2, APLP2, RPL23,
HIVEP2, AHNAK, RPS19, VMP1, STC1, NDRG1, AFDN, PRELID2, WWTR1, RPL37A, PABPC1, MYOF, YEATS2, P4HA1, RPS23, NR3C1, EPAS1, SPTBN1, B4GALT5, SMAD3, ANO6, OGA, RPS10, EEF1G, RUNX1,
IL1RAP, ADAMTS14, USP9X, MBNL2, ATP13A3, CPEB2, TXNIP, TGM2, GPRC5A, NGLY1, PTBP3, RASA2, DSPP, EHBP1, MED13L, IGFN1, PDE10A, GALNT2, SEPTIN9, ESYT2, PLPP3, BNIP3L, BACE2, RPS17, DAB2,
LCOR, ATP2B4, PLOD2, CTNNA1, RPS15, RPL18, PCBP3, PPFIBP1, CMIP, ZNF451, SHB, UBE2R2, RPL32, RPS6, CNOT1, RPLP2, CCNL1, DGKH, EEF1A1, OSMR, RPS4X, STAT3, CD109, ZMIZ1, FAM3C

Decreased expression (100):
- VIM (vimentin)
- IQCJ-SCHIP1 (IQCJ-SCHIP1 readthrough)
- IER3 (immediate early response 3)
- TPT1 (tumor protein, translationally-controlled 1)
- ZMYND8 (zinc finger MYND-type containing 8)
- FN1 (fibronectin 1)
- VCL (vinculin)
- CDH13 (cadherin 13)
- MARCKS (myristoylated alanine rich protein kinase C substrate)
- FRMD4A (FERM domain containing 4A)
- HSP90B1 (heat shock protein 90 beta family member 1)
- HLA-B (major histocompatibility complex, class I, B)
- IGFBP3 (insulin like growth factor binding protein 3)
- RAB7A (RAB7A, member RAS oncogene family)
- PAPPA (pappalysin 1)
- CTSD (cathepsin D)
- COL1A1 (collagen type I alpha 1 chain)
- MAGI2 (membrane associated guanylate kinase, WW and PDZ domain containing 2)
- TMSB4X (thymosin beta 4 X-linked)
- EXT1 (exostosin glycosyltransferase 1)
- SFRP1 (secreted frizzled related protein 1)
- HLA-E (major histocompatibility complex, class I, E)
- GLIS3 (GLIS family zinc finger 3)
- PNRC1 (proline rich nuclear receptor coactivator 1)
- SPARC (secreted protein acidic and cysteine rich)
- SQSTM1 (sequestosome 1)
- ANKRD1 (ankyrin repeat domain 1)
- BICC1 (BicC family RNA binding protein 1)
- HDAC9 (histone deacetylase 9)
- ACTG1 (actin gamma 1)
- ACSL4 (acyl-CoA synthetase long chain family member 4)
- RBMS3 (RNA binding motif single stranded interacting protein 3)
- JUN (Jun proto-oncogene, AP-1 transcription factor subunit)
- EGR1 (early growth response 1)
- IL1RAPL1 (interleukin 1 receptor accessory protein like 1)
- PLIN2 (perilipin 2)
- SCD (stearoyl-CoA desaturase)
- RND3 (Rho family GTPase 3)
- NAP1L1 (nucleosome assembly protein 1 like 1)
- SLC35F3 (solute carrier family 35 member F3)
- PTPRK (protein tyrosine phosphatase receptor type K)
- SP100 (SP100 nuclear body protein)
- ABL2 (ABL proto-oncogene 2, non-receptor tyrosine kinase)
- KPNB1 (karyopherin subunit beta 1)
- DST (dystonin)
- TPM4 (tropomyosin 4)
- SLC38A1 (solute carrier family 38 member 1)
- LOC102724023 (glutamine amidotransferase class 1 domain containing 3B)
- HSP90AA1 (heat shock protein 90 alpha family class A member 1)
- IMMP2L (inner mitochondrial membrane peptidase subunit 2)
- ATRX (ATRX chromatin remodeler)
- CANX (calnexin)
- ZBTB20 (zinc finger and BTB domain containing 20)
- HSPA5 (heat shock protein family A (Hsp70) member 5)
- NRN1 (neuritin 1)
- CALR (calreticulin)
- IFI16 (interferon gamma inducible protein 16)
- TGFBI (transforming growth factor beta induced)
- BTG1 (BTG anti-proliferation factor 1)
- CALD1 (caldesmon 1)
- HMGA2 (high mobility group AT-hook 2)
- TCEAL9 (transcription elongation factor A like 9)
- AKAP12 (A-kinase anchoring protein 12)
- CTSB (cathepsin B)
- PTMA (prothymosin alpha)
- IQGAP1 (IQ motif containing GTPase activating protein 1)
- GLIPR1 (GLI pathogenesis related 1)
- FTL (ferritin light chain)
- P4HA2 (prolyl 4-hydroxylase subunit alpha 2)
- RHOBTB3 (Rho related BTB domain containing 3)
- IRF2BP2 (interferon regulatory factor 2 binding protein 2)
- DIAPH2 (diaphanous related formin 2)
- CAVIN1 (caveolae associated protein 1)
- HLA-A (major histocompatibility complex, class I, A)
- C3 (complement C3)
- TPM1 (tropomyosin 1)
- GNB1 (G protein subunit beta 1)
- GNAS (GNAS complex locus)
- COL1A2 (collagen type I alpha 2 chain)
- IGF2R (insulin like growth factor 2 receptor)
- SOX5 (SRY-box transcription factor 5)
- MACF1 (microtubule actin crosslinking factor 1)
- NAV1 (neuron navigator 1)
- RPS24 (ribosomal protein S24)
- CAMK1D (calcium/calmodulin dependent protein kinase ID)
- RBFOX1 (RNA binding fox-1 homolog 1)
- TUBB (tubulin beta class I)
- KRT19 (keratin 19)
- NALF1 (NALCN channel auxiliary factor 1)
- TENM2 (teneurin transmembrane protein 2)
- RPLP0 (ribosomal protein lateral stalk subunit P0)
- PALLD (palladin, cytoskeletal associated protein)
- ZBTB38 (zinc finger and BTB domain containing 38)
- RAI14 (retinoic acid induced 14)
- PAWR (pro-apoptotic WT1 regulator)
- MAML2 (mastermind like transcriptional coactivator 2)
- ERBIN (erbb2 interacting protein)
- AGAP1 (ArfGAP with GTPase domain, ankyrin repeat and PH domain 1)
- RAD51B (RAD51 paralog B)
- CLIC4 (CLIC family member 4)
